CPC014 HT29 6H-BRD-A25337146-10.0
Homo sapiens, Enrichr library LINCS L1000 Chem Pert

Set type: genes differentially expressed after treatment with a drug or compound
Resource: https://clue.io/

Up-regulated or higher (64):
HOMER2 DPY19L2P2 NR0B2 FASTKD5 BMAL1 PTK2B FOXC2 CDHR1 ATAD2 ACTG1 APOE HLTF ZZZ3 POLD4 EML3 NR0B1 ANKRD12 ERGIC3 AMZ2 DDX18 CEP76 ICAM3 RAB3GAP1 CEP97 SMNDC1
SMC1A SLC14A2 AMT RITA1 HSPH1 HSP90B1 DMWD APBA1 PMM2 BSPRY ADH5 AASS BCAN ALDOB CD81 ZZEF1 MELK NREP DICER1 PHGDH APBB2 TDP2 ZNF586 HLF EPOR
BCR CACFD1 DAP C1orf35 KLHL21 DVL1 EP300 BNC2 LYRM1 SH3BP5 SYNGR3 CLN3 IGHM ABCA1

Down-regulated or lower (56):
- ABCC6 (ATP binding cassette subfamily C member 6)
- ADM (adrenomedullin)
- ALDOA (aldolase, fructose-bisphosphate A)
- AMBN (ameloblastin)
- ARHGAP33 (Rho GTPase activating protein 33)
- ARSD (arylsulfatase D)
- ASMT (acetylserotonin O-methyltransferase)
- ATN1 (atrophin 1)
- AURKA (aurora kinase A)
- C1D (C1D nuclear receptor corepressor)
- CALM1 (calmodulin 1)
- CD164 (CD164 molecule)
- CD27 (CD27 molecule)
- CDC14B (cell division cycle 14B)
- CDK16 (cyclin dependent kinase 16)
- CLEC1B (C-type lectin domain family 1 member B)
- CLN3 (CLN3 lysosomal/endosomal transmembrane protein, battenin)
- CNOT4 (CCR4-NOT transcription complex subunit 4)
- COPB2 (coat protein complex I subunit beta 2)
- CRYZ (crystallin zeta)
- CTTN (cortactin)
- DCP1A (decapping mRNA 1A)
- DHX38 (DEAH-box helicase 38)
- EPM2A (EPM2A glucan phosphatase, laforin)
- ERG28 (ergosterol biosynthesis 28 homolog)
- FGA (fibrinogen alpha chain)
- GABBR2 (gamma-aminobutyric acid type B receptor subunit 2)
- H4C4 (H4 clustered histone 4)
- HBB (hemoglobin subunit beta)
- HOXB8 (homeobox B8)
- IDH3A (isocitrate dehydrogenase (NAD(+)) 3 catalytic subunit alpha)
- KAT8 (lysine acetyltransferase 8)
- KCNJ16 (potassium inwardly rectifying channel subfamily J member 16)
- KIR3DL1 (killer cell immunoglobulin like receptor, three Ig domains and long cytoplasmic tail 1)
- LDHC (lactate dehydrogenase C)
- NOS3 (nitric oxide synthase 3)
- NPRL2 (NPR2 like, GATOR1 complex subunit)
- NR1H2 (nuclear receptor subfamily 1 group H member 2)
- NRSN2 (neurensin 2)
- NRTN (neurturin)
- NUBP2 (NUBP iron-sulfur cluster assembly factor 2, cytosolic)
- OTUB1 (OTU deubiquitinase, ubiquitin aldehyde binding 1)
- PPID (peptidylprolyl isomerase D)
- PRMT8 (protein arginine methyltransferase 8)
- PTPN13 (protein tyrosine phosphatase non-receptor type 13)
- RETREG2 (reticulophagy regulator family member 2)
- SPAG7 (sperm associated antigen 7)
- TMCO1 (transmembrane and coiled-coil domains 1)
- ZNF783 (zinc finger protein 783)
- ZNF787 (zinc finger protein 787)
- ZNF79 (zinc finger protein 79)
- ZNHIT2 (zinc finger HIT-type containing 2)
- ZNHIT3 (zinc finger HIT-type containing 3)
- ZNHIT6 (zinc finger HIT-type containing 6)
- ZSCAN18 (zinc finger and SCAN domain containing 18)
- ZSCAN2 (zinc finger and SCAN domain containing 2)
